# BRD-K02624294

Organism: Homo sapiens
Source: Harmonizome dataset LINCS L1000 CMAP Chemical Perturbation Consensus Signatures
Set type: small molecule perturbation
Association: gene-small molecule associations by differential expression of gene following small molecule perturbation
Measurement: gene expression by L1000 assay

Increased expression (258):
NKAIN1, HPSE2, BCKDHA, CD226, NUP93, SEC24C, WNT11, DDAH2, ITPKC, AZGP1, LGALS3BP, FBXO2, CCL2, BAG1, CDK16, TIMP1, NOLC1, MC1R, ADCY9, TRPC4AP, MVP, BCCIP, AKT1, CRABP2, MAGED2,
SLC16A8, BRMS1, PLD2, TLR2, SPAG7, PROS1, BICD2, UBFD1, MMS19, UCP2, MATN1, PCBD1, CFB, CHMP6, LMX1B, SERPINA3, HEYL, PTPN6, ESPN, TIMM23, MAP4, CUEDC2, CLEC10A, PDCD11, MAP3K12,
CXCL14, PNMA2, PRAF2, ABCA3, IL36G, ASAP3, OGFOD1, TIMP2, EMP3, IL36RN, ARAP1, DUSP14, PMVK, PGRMC1, TLX1, BATF3, MTUS1, GBF1, CTNNA1, TBCB, GAS7, TPM3, PQBP1, HSPB8, ENDOD1,
HSD17B8, IRGQ, MAPK3, MAP4K2, GLB1, ARL3, CCNK, PANX1, HHAT, SLC35H1, TNNI1, ADRA2C, ECH1, FANCA, SLC7A10, H2BC3, NPR2, PRB3, HIF1AN, WDR46, EMID1, LSM5, GALNT10, FES, SLC38A12,
FTO, EPO, NUP88, KLK7, CD72, ABHD2, NAAA, HYAL1, GPKOW, PCOLCE, H2BC14, CCL24, CYP1A1, MAD1L1, FABP3, ATP6V0E2, LRRC20, SCN5A, PLOD3, ICAM3, F2RL2, POR, H2AC13, NOD2, UBXN1,
DEFA6, HNRNPAB, CLIC1, SPINK5, POFUT1, H3-3B, TMEM140, GDAP1, TRPV4, ADCYAP1R1, RAB4B, AATF, KIAA0040, ACLY, ZNF385D, PPA1, TNNI2, APH1A, RHOC, UBAP2L, WSB2, MPDU1, MFAP4, ANKLE2, TRPV2,
LIMS3, FAM174B, PDE6G, CDCA4, MX2, IQSEC3, AGPAT2, MATN4, GLP1R, ARHGEF15, BLTP2, GABBR2, HNRNPUL2, DNM1, PTTG1IP, IL32, MED12, SNX17, TNNT3, CHPF2, CACNA1G, NADSYN1, CORO1B, NGRN, ALG3,
PELP1, MLEC, MYL3, PSTPIP1, AVL9, ARHGEF5, CES1P1, ERCC2, GPR68, ATP6V0B, PCSK6, AGER, SEM1, VIM, ACVR1B, MAP4K1, WIF1, RHOG, CCDC22, PEG10, BEX4, SERPINA1, FHOD1, PRICKLE3, CLDN3,
CLDN9, GOLIM4, BCL9, SH3BP1, PHAF1, PRR4, PRPF31, SGCE, USP39, ZNF821, SCNN1A, NT5C, NRBP1, EMD, THNSL2, GMIP, CAND2, TBC1D16, FGF17, ABCF2, AGT, LAGE3, VPS72, TUBA8, SIX1,
RNF5, RALY, TJP2, ARAF, TUBB3, FLOT1, NUDT3, ABLIM3, CST6, APC2, TSHZ2, NUDT18, KRT16, PGLYRP4, AQP5, SEMA4F, CLCN1, GOLGA2P5, NHERF1, CLEC3B, ITIH5, IL37, LPCAT3, ARMH3, IL22RA1,
TRO, ARRB1, PCDH1, MT1E, HDAC11, GNL1, SFTPD, KCNC3

Decreased expression (273):
DTWD1, MLLT3, ZNF692, DENND4C, RAB23, MYO5C, ZNF280D, ATXN10, SLC25A17, ARGLU1, NAA50, BRD1, STK38L, GOLGA8A, KRIT1, RAB11FIP2, ZNF235, GRIN2B, TRIM52, PCNX4, ICE2, CEP290, SMC4, ZBTB25, MEPE,
CEBPD, CAAP1, ST13, NEK4, CSGALNACT1, SPATA7, EIF2D, FASTKD1, ZNF177, KLF3-AS1, KLHL9, RAD52, KCNN2, ZSCAN31, ATP11B, DBT, PGM5, DGKI, PCMTD2, NR0B1, ZBTB14, CMPK1, CXCL5, CLK4, RBM41,
SRSF11, ACTR8, PANK4, MCM6, USP3, TMEM158, DHPS, LOC155060, HAUS6, SCN2A, EIF3D, HTR4, FBXO34, SCN3A, ADAM2, FUT9, MORC2, KAT6A, SESN1, PWAR5, PIK3R1, C1orf174, GGA1, ACSBG2, NSUN5P1,
CYP4F3, ERMP1, TAF4, ABCC10, IFT74, CROCCP2, ZNF266, PIGB, ZFX, CDK8, ZFP64, INAVA, MORF4L1, ZPBP, COCH, RIBC2, NLGN4X, DYNC1I1, CERK, ALG6, RFX7, LARS1, NPTN, TAF1A, CD2AP,
ZKSCAN7, GREM1, DPP8, TENM1, TMEM147-AS1, WDHD1, GALK2, DNTT, PARP16, GABBR1, ZCCHC4, DUT, TRAPPC11, ARL4A, GTF2H5, HMGXB4, PTPN4, P2RY1, KCNMA1, RPS4X, KPNA5, MNS1, RRM2, MTHFD2L, POM121L9P,
APBA2, MAGEA8, IBTK, DMP1, TTC4, AP4E1, PAWR, CXCL3, DPY19L2P2, SRRM1, DPP6, MLH3, HAUS3, ZNF202, RABGAP1L, ERI2, STEAP1, CNNM1, RAD17, SLC7A7, AFDN-DT, NANOG, RFPL3, LRRC1, ECHDC2,
CEP135, TULP2, TOGARAM1, PIGV, CENPC, ISCA1, MAPK1IP1L, RINT1, TRIM58, CCPG1, INTS6, DBF4, RNF14, RYR2, UPK3B, ADAM22, DGKB, STIL, BTBD8, GOLGA6A, SPDL1, RABIF, POLI, SMC2, AKAP7,
CAPRIN2, SLITRK3, ZNF248, RGS7, CDADC1, MEIS2, RNF17, FOXE3, IPCEF1, PLEKHA2, VAV3, LTN1, MGAT4C, OR6A2, NSUN3, ZNF136, ECHDC1, RAB3GAP1, DLG2, KANK1, N4BP2L2, TREM1, MTF2, ACSL6, TSPOAP1,
ZZZ3, MACROH2A1, FGF7, INTS3, ZNF518A, SLTM, EXD2, RNASE2, MRPS14, USP29, CDC27, WRAP73, THUMPD1, DMXL2, DNAAF2, FEM1B, SATB2, USP24, JHY, PLA2R1, XIAP, AKAP10, CCDC121, SAYSD1, USP1,
KCNMB1, TCFL5, RASA2, ING2, GCLC, LMOD1, TUBD1, ZNF37BP, DPM3, ZNF292, ZNF74, PKD2, EIF3L, FECH, AP5M1, CCNT2, CTBS, NINL, LNPEP, LINC00339, USP25, NOTCH2NLA, TRMT13, TUG1, NKX2-2,
CEP350, SHQ1, INTS8, GABRR2, LDHB, PPM1B, PCNP, CEP76, GAD2, FBXO9, STIMATE, ZMYM2, RPUSD2, HOXD11, RPAP2, CC2D2B, MICAL2, SPAG16, PKD1, PILRB, CCSER2, C11orf71, ERMAP
